Gene set: Stat5 Sufficient Ptcl Lymphoma GSE74176 1
Species: Mus musculus
Database: Enrichr library RNAseq Automatic GEO Signatures Mouse
Study: GSE74176
Set type: genes differentially expressed between conditions of a GEO RNA-seq study

Up-regulated or higher (250):
1700025G04Rik, Aak1, Abca2, Abcb1a, Abcb9, Abtb2, Abtb3, Acss2, Adgrg5, Ahnak, AIM1, Anxa6, Apol7e, Aqp9, Arl4c, Arl6ip5, Armc7, Atn1, Atp10a, Atp1a1, Atp1b3, Atp8b4, Axin2, B4galt1, Baiap3,
Bbc3, Bcl11b, Bcl2, Bend4, Bicdl1, Ca12, Capn2, Ccdc88b, Ccl5, Ccnd2, Ccnd3, Ccr5, Cd247, Cd27, Cd28, Cd3d, Cd3e, Cd3g, Cd6, Cd7, Cd8a, Cd8b1, Cdk6, Celsr1, Cish,
Crim1, Crtam, Cst7, Ctsw, Cxcr3, D16Ertd472e, Dennd4c, Dnah8, Dnajc15, Dpy19l1, Drc1, Dse, Eef1b2, Ehd3, Elovl5, Emb, Enpp4, Entrep3, Eomes, Epsti1, F2r, F2rl1, Fam78a, Fcgrt, Fgf13,
Frmd8, Fxyd5, Fyb1, Fyn, Gab3, Gimap3, Glipr2, Gm15710, Gnptg, Golm1, Gprin3, Gramd2b, Gramd4, Gtf2i, Gzmb, Gzmm, Hcst, Hdac7, Hdgfl2, Hdgfl3, Hdhd5, Heatr9, Hid1, Hopx, Hsd11b1,
Dap, Ifitm10, Ifngr1, Igf2r, Igtp, Il18r1, Il18rap, Il2ra, Il2rb, Il6ra, Il7r, Impdh1, Inpp4b, Iqgap2, Itgb3, Itk, Jaml, Kbtbd11, Kcnab2, Kcnj8, Klk8, Klra13-ps, Klra8, Klrd1, Lat,
Lck, Leprotl1, Lfng, Lgals1, Lime1, Lpin1, Lrrc8c, Ly6c2, Lyst, Ms4a4b, Ms4a6b, Myo6, N4bp1, Nacc2, Nbeal2, Nccrp1, Nckap5l, Nfatc2, Nkg7, Nlrc3, Nod1, Npc2, Npm3, Nsg2, Nt5e,
Osbpl3, Pak6, Pde2a, Peak1, Pfkp, Pik3cd, Pik3r5, Pkp4, Plcg1, Plcxd2, Plekha5, Plekha6, Pogk, Ppm1h, Ppm1j, Prf1, Mbp, Prkca, Prkch, Prkcq, Prss12, Ptpn22, Rab11fip4, Racgap1, Rcn1,
Reck, Resf1, Rinl, Rnaset2b, Rnf125, Rpl18, Rpl36, Rpl36a, Rplp0, Rplp1, Rplp2, Rps10, Rps16, Rps18, Rps2, Rps21, Rptor, Rrp1b, Runx2, S100a10, S1pr5, Samd3, Saraf, Scart1, Scart2,
Sec24a, Selplg, Sema4a, Sema4f, Septin9, Sgk1, Sh2d1a, Sh2d2a, Sidt1, Skap1, Sla2, Slc12a7, Slc17a9, Slc20a1, Slc28a2b, Slco3a1, Slfn1, Sntb2, Socs2, Spata13, Srpk1, Stat5a, Stk38, Stx2, Tafa3,
Tbc1d16, Tbc1d22b, Tbxa2r, Tcf7, Themis, Thy1, Tmc6, Tmem37, Tnfsf8, Trac, Trbc2, Txk, Ubash3a, Uck2, Unc5a, Usp20, Ust, Vim, Vps26b, Wdr95, Wfikkn2, Zap70, Zmat3, Znrf3, Zyx

Down-regulated or lower (250):
5031439G07Rik, Abca3, Acsf2, Aim2, Aldh2, Apoe, Arhgap17, Atf6, Atp13a2, Atp6v0a1, B3gnt8, Bank1, Baz2b, BC035044, Bcar3, Bcl11a, Bcl6, Bcl9, Birc3, Blk, Blnk, Bmp2k, Btk, Btla, Cacna1e,
Cacna1i, Carmil1, Cbfa2t3, Ccdc50, Ccr6, Cd180, Cd19, Cd1d1, Cd22, Cd37, Cd38, Cd55, Cd72, Cd74, Cd79a, Cd79b, Cd81, Cd83, Ceacam1, Cep85, Chd9, Chst15, Chst3, Ciita, Cnn3,
Cpm, Ctsh, Ctss, Ctsz, Cxcr5, Cyb561a3, Cybb, Cyp4f18, Cr2, Dennd3, Dennd5b, Dnajb9, Dok3, Dusp6, Ebf1, Egr1, Eif2ak3, Ell3, Ephx1, Ero1b, Fam111a, Fam167a, Fcer2a, Fcmr, Fcrla, Fcrl1,
Fgd2, Filip1l, Fmnl3, Fos, Fth1, Gapt, Gcnt1, Gga2, Ggta1, Gns, Gsn, H2-Aa, H2-Ab1, H2-DMa, H2-DMb2, H2-Eb1, H2-Ob, Hck, Heg1, Helz2, Hhex, Hvcn1, I830077J02Rik, Icosl, Ifngr2,
Ighd, Iglc2, Iglc3, Iglv2, Iglv3, Inpp5f, Irak2, Irak3, Irf4, Irf5, Irf8, Irs2, Kctd12, Klf4, Klhl24, Kmo, Lgmn, Lmo2, Lpcat1, Lpgat1, Lrrk2, Ly6d, Ly86, Lyl1, Lyn,
Lynx1, Map4k5, Marchf1, Marcks, Marcksl1, Mef2c, Mif4gd, Ms4a1, Mtss1, Myadm, Myo1e, Myo1c, Myof, Mzb1, Napsa, Ncf1, Ncf2, Ncr1, Ndst1, Nedd9, Nfam1, Nfkb2, Nfkbie, Niban3, Nlrc4, Notch2,
Nr4a1, Nuak2, Oasl1, P2rx7, Pax5, Pck2, Pde4a, Pde4b, Pdia4, Pik3ap1, Pik3c2b, Pik3r4, Pirb, Pkig, Plaur, Plcg2, Plekho1, Plxnc1, Pou2af1, Pou2f2, Prcp, Prkcd, Prr5, Ptpn6, Ptprj,
Ralgps2, Rasgef1b, Rasgrp3, Rb1, Rel, Rgs2, Rhob, Rassf4, Rnase6, Zfp36, Rnf216, Rogdi, Rubcn, Rubcnl, S1pr3, Sat1, Scd1, Scn4a, Sdc4, Sema7a, Serinc3, Serp1, Serpinb1a, Sh2b3, Sh3bp2,
Siglecg, Sik1, Sipa1, Slc12a6, Slc15a4, Slc37a2, Lat2, Snn, Snx2, Snx30, Snx8, Spi1, Spib, Spns2, Srpk3, St14, St3gal2, Stx7, Susd1, Swap70, Syk, Sypl1, Syvn1, Tasl2, Tcf4,
Themis2, Tlr7, Tlr9, Tnfrsf13b, Tnfrsf13c, Tor3a, Tpd52, Trim25, Trim30b, Trim7, Ttpal, Txndc16, Unc93b1, Usp6nl, Vav2, Wdfy4, Whrn, Xylt1, Zbtb18, Zbtb7b, Zc3h12c, Zfp36l1, Zfp608
